Gene set: CA-43-WF29_10uM
Species: Homo sapiens
Database: Harmonizome dataset NIBR DRUG-seq U2OS MoA Box Gene Expression Profiles
Description: Dose=10uM, (2R)-1-[2-[hydroxy(phosphonooxy)phosphoryl]oxyacetyl]pyrrolidine-2-carboxylic acid, Cholesterol Biosynthesis Inhibitors targeting MVD (Novartis, 44306159)
Link: https://pubchem.ncbi.nlm.nih.gov/compound/44306159
Set type: drug perturbation
Association: gene-drug perturbation associations by differential expression of gene following drug perturbation
Measurement: gene expression by RNA-seq

Increased expression (11):
RPL37 ANAPC11 RPL27A RPS16 VIM RPL27 LGALS1 FKBP1A CATSPER3 FAU GPX4

Decreased expression (5):
PKM, FKBP4, ACTG1, UBL4A, POTEF
